Gene list: A549_SNS-314 Mesylate_100nM_24h
Species: Homo sapiens
Database: Harmonizome dataset Sci-Plex Drug Perturbation Signatures
Description: SNS-314 Mesylate 100nM perturbation in A549 cell line at 24h timepoint (Sci-Plex)
Set type: drug perturbation
Association: gene-drug perturbation associations by differential expression of gene following drug perturbation
Measurement: gene expression by RNA-seq

Increased expression (500):
MDM2, RAB10, ALDH3A1, TNS3, SYT1, ABTB3, FTL, GLIS3, PCDH9, PTPRJ, PDE4D, PAPPA, MYO10, ANXA1, GCNT2, TXNRD1, BCL2L1, NLGN4Y, IKBIP, PHF14, TKT, CMIP, ABCC2, GSK3B, UBE2H,
ASAP1, MPG, NCOA3, MSI2, IGSF11, ASTN2, ASCC3, SEPTIN9, ITGB1, MED13L, SPPL3, SLC35F3, ITFG1, THSD4, BPTF, CLIP1, CAMK2D, SRGAP1, PDE3A, KANSL1, NSMCE2, AKR1C3, AKAP13, EPB41L1, AKR1C2,
CALR, STK24, PACSIN2, BCAS3, MTPN, MLEC, BICD1, SLTM, SCD, MGAT5, VGLL4, B4GALT5, PAWR, KRT8, RSF1, TNFAIP8, ASXL2, ZFAND3, ADGRG6, RPH3AL, SPATS2, IGF1R, MYOF, ABLIM1, RPS2,
PRKX, ZSWIM6, CD151, SLC39A11, GMDS, KIF21A, TNFRSF10A, TBC1D5, TRAPPC9, PPIB, PHACTR4, ARB2A, RBFOX3, NRCAM, PPFIBP1, AOPEP, RFX7, PHF20, CLDN2, RBMS2, VTI1A, VCP, CCDC57, CA12, DSPP,
METTL8, SLC7A11, PITPNA, IMMP2L, ARL15, WDR70, MAP2K5, PROCR, ETFA, MYO1B, SEMA3C, GCLM, SH3RF1, RPL12, SMYD3, TGOLN2, AGR2, CRK, UBN1, MAN1A2, PBRM1, ZSCAN5A, PIP5K1A, BMPR2, ALDH1A1,
RBM47, ABL2, FAT1, POLH, DDB2, MGA, ADAM10, SRGAP2, CLU, HSPA5, SLC38A10, SWAP70, ATP6V0A1, AHNAK2, CAMKMT, MGST1, SIPA1L3, CSGALNACT1, POM121, ARHGAP32, NRG1, PLXNB2, RPL37A, ATP2B1, SLC41A2,
ADD2, PDIA4, ENO1, RPS4Y1, RBPMS, ATP8B1, IGF2BP3, UBE2R2, BICC1, NDUFAF2, PPM1H, VKORC1L1, UBQLN1, XPO4, YLPM1, PCCA, SULF2, USP33, PLD5, FOXK1, MRTFA, IQGAP1, KDM2A, TRAK1, PPP3CA,
ACLY, GATAD2B, FBXO22, SOCS5, HDAC4, PXDN, PCED1B, NDUFAF6, ANXA8L1, TMEM116, LGSN, ABCC4, CNOT6, C5, TAF1, RBMS1, COX6B1, GPATCH2, RASSF3, NFE2L2, IPMK, KCTD1, TUT7, GPBP1L1, HIVEP1,
ACBD6, MAGT1, RAD52, NOTCH3, FBXL20, HPRT1, TNFRSF10B, ELOVL5, PPP4R3B, MICAL3, ACACA, CAPRIN1, IWS1, NFIA, ANKRD17, SLC25A43, DNAJC7, CNOT7, PDGFD, MYEOV, UBASH3B, INPP4B, ARHGEF12, TCERG1, MARK3,
SRBD1, FBN2, UBE2N, CSE1L, KDM4B, AVEN, IGSF1, MBD5, PIGF, KHSRP, MEGF9, SOS1, ATL3, KDM6A, IMMT, EP300, PCNX2, BSG, SMAD3, MAP4K4, SGCD, GSN, RNF111, CENPP, ATRX,
RHOQ, CDKL5, DUS2, COL5A2, TMEM165, GTF3C2, RNF34, NAT8, FOXM1, ZFAND5, NOPCHAP1, LIN7A, ACOT9, MALT1, UBE2O, SCFD2, GIT1, UIMC1, BTRC, MAPK8IP3, ZBTB20, LATS1, DDOST, SPRED2, SLIT3,
SPNS1, EFCAB14, KIAA0319, RTN3, GOLGB1, KRT18, INAVA, SNRNP70, MCFD2, FGFR1, ALDH3B1, AGO3, MTCL2, EEF1A1, CSNK1A1, RBM25, SLC45A4, TNKS, ABCC1, HDGFL3, GIPC1, EVL, LIMCH1, ZNF79, FGD4,
CLIC4, RAB5A, GNAS, ALCAM, PLEKHB2, GPR135, HADHB, BRCC3, CELSR2, RPUSD3, CYP4F3, CHKA, VPS26A, ATP6V1C1, RNASE12, PPP2R5A, DYNLT1, CTNND1, STK32B, RPS27L, MGME1, ITGB5, WIPF2, RPL37, TFCP2,
PPM1D, TRERF1, TAC4, SYNE2, TIGAR, RCOR1, AKR1B10, ZNF146, TRIML2, GORASP2, HSD17B11, ZMYND8, SNTB2, TRIM16, PUM1, GPR39, ZCCHC7, TJP3, EIF4G3, NDFIP1, SRPK2, KCMF1, PKIG, PNPLA2, UTY,
CYFIP2, ADGRL2, CCND3, TRIO, CPNE4, ZNF18, NEMF, HPGD, KIFC3, LDAH, SRC, MARCHF6, RMND5B, SBF2, HEXB, SMG7, MAPKAP1, RPL6, GPC6, NBEAL1, TRMU, CTTNBP2NL, TEAD1, SYNGAP1, C19orf33,
VPS41, UNC45A, LRIG1, SAMD4B, ACYP2, PRICKLE2, PHC3, ZFP64, SDHA, CAV1, ATF7IP2, SCD5, CNOT1, NEDD4L, ZFP36L1, PSPH, RPS5, RETSAT, PARN, PSMD5, TLN1, CTTN, LRBA, MTERF1, KIF2C,
UBXN2A, EPC1, MARK2, AFTPH, SKA2, SP100, GPR107, CASK, PCNA, CHST11, TMEM43, ANO6, VPS45, KANTR, FOCAD, HFE, CD109, VEGFB, PLBD2, PTPN14, MAPRE2, ZCCHC10, LARGE1, TSKU, KAT8,
CADM2, NLK, EIF4B, PSMD3, PLCD3, NADSYN1, ERCC6L2, BMP6, ANKRD33B, GDE1, CPEB3, KRR1, LRP11, ARHGAP29, EPB41L4A, RAPGEF2, DNA2, SIL1, ORC4, SPTAN1, AP2A1, SLC25A16, ABCG2, PAPOLG, RASAL2,
FAM222B, RRBP1, DGCR8, PDE1C, TMEM41B, CDS2, SYNJ2, CARD8, RRP7A, PRAG1, ARFGAP1, RPS9, PPP1R7, NT5C3A, RPS4X, PMS1, CYBA, CSTPP1, FAU, EIF4G2, ZC3HC1, ITGB1BP1, ZXDC, ANGPT1, SMC5,
RHEB, ELF3, HNRNPH1, STT3A, TANC1, DAB2IP, TOR3A, DNAJC22, HDAC8, NIPAL3, ZFAND4, PPP1R12A, RALA, PECR, LUZP1, AGO1, SORT1, SUFU, ARHGEF3, CHFR, ZNF33B, TERF2, SPATA7, CMBL, LCMT1

Decreased expression (500):
FN1, KRT81, PDLIM5, GPCPD1, GAPDH, RHPN2, HIP1, ARHGEF28, ARHGAP26, MYO1E, TPM4, MUC5B, PHGDH, FOXP1, MKI67, TBC1D8, USP34, PKM, LPGAT1, PRKCSH, TACC2, WWTR1, AKT3, B4GALT1, METTL16,
CNTN1, CENPF, UBL4A, ABCC3, CUX1, DDX46, IL6ST, HIPK2, IRS2, CNTNAP3B, HNRNPUL1, CCDC88A, MLPH, MKLN1, CTSD, PTPN12, FILIP1, WWOX, ACTG1, MTUS1, NCOR1, GNB1, TCF12, THOC2, EZR,
CDC27, DHDDS, ADAM17, TNPO1, FCGBP, FAM107B, RPS11, GPRC5A, TMSB10, CLIP2, PTK2, HP1BP3, PROC, PTPRA, PARD3B, PRPF8, GFPT1, CPLX2, ATE1, DST, AGAP1, NUCKS1, ETF1, SKIL, GPATCH8,
SRSF4, CRIM1, ITGA3, OPHN1, CTBP2, CNTNAP3, ZC3HAV1, KANK1, UACA, RPS16, ACER3, TANC2, SCAF11, ECT2, SQSTM1, CYP24A1, FLNA, MED13, RERE, PYGB, FNDC3B, SLC4A7, GATAD2A, THSD7A, TGFBI,
NCOR2, CSNK2A2, ANP32B, MEF2A, ARFGEF1, PLEKHA5, RAB2A, LRRFIP2, SLC22A3, AKAP12, SMAD2, MYO5C, HSP90AA1, PLCB1, ASAP2, CSPP1, SPTBN1, PTGR1, YWHAZ, PLAUR, P4HB, CACNA1D, NR4A1, RPS14, RPLP0,
ATP1B3, PLPP1, CHD1L, RNF19A, RSL1D1, DNAJC1, SMIM44, TSPAN14, AHCYL2, FAF2, KMT2A, TSG101, EIF2S2, TAF15, AVPI1, DHX57, AHNAK, INVS, ABL1, CNNM1, ACBD3, ZKSCAN1, ILF3, ZNF609, THRB,
HNRNPU, BMPR1B, AGFG1, SLC35F5, MYO19, TLK1, TPT1, AKAP9, SH2D4A, BRAF, RBL1, TMTC2, STAT3, AKR1B1, NQO1, ABHD2, PUM2, ARF4, DCBLD2, PRR11, CCT4, HACD2, TNRC6A, ARMC9, TLK2,
KATNBL1, CRTC3, TANK, NECTIN2, TOP2A, NTN4, FBXO17, HDLBP, PDS5A, RNASE1, LRIF1, YWHAQ, NHS, RC3H1, RABGAP1L, PIGU, TPST1, BLTP3A, RAPH1, FRMD3, CCDC91, CAPNS1, SPIRE1, GPD2, STX8,
SLC2A13, SSH1, MTDH, GSPT1, FGG, SMARCC1, UBE2E1, CSDE1, ITFG2, RNF145, RPLP1, DNAJC11, CEP290, DUSP4, FANCC, PTPN3, RPSA, GPRIN3, AKIRIN1, ENOSF1, JMJD1C, SFXN5, FAM177A1, FHIT, SNAP25,
GON4L, TUBA1B, HIF1A, GIGYF2, ST3GAL3, RSL24D1, NR2F2, BAIAP2L1, HINT1, SESTD1, TBCK, URI1, EHBP1, FBXL17, BMPR1A, SMC4, AQR, RHOA, IQGAP2, EPS8, TUT4, TSEN2, KLF5, TPD52, RPL27A,
PRKCE, NUP205, IQCB1, MGLL, MPP3, ATXN2, ASPM, HSPD1, EIF4A1, TPM2, ATXN7, SNX14, SRPK1, MUSK, ELL2, CBFB, RPL29, MINDY2, SANBR, FOSL1, RALGAPA1, USP53, UBAP2, VPS72, AK1,
MCM8, H1-10, EYA4, HRNR, EXOC6, TPM1, RPL23A, FBL, MAP3K20, COA1, HMMR, UGGT2, PDE8A, MTHFD1L, KLF3, ECI1, TMEM245, SGPP1, RSRC1, SMG6, EXT1, NCKAP1, KDELR1, FANCI, HERC2,
SHMT1, SLF2, SSH2, TBL1XR1, PRKCA, SAMD8, SUCLG2, ZMAT4, MZF1, LMNA, MYCBP2, PIP4K2A, PREPL, RABL6, RAP1GAP2, TMBIM6, URB1, UBR4, MACF1, TAOK1, CPEB4, MYO18A, HNRNPLL, NHSL1, DSG2,
TRIM37, LUC7L3, CTSB, APBB2, HNRNPR, LDLRAD4, PER2, ZSWIM7, EIF3A, SERBP1, PPP1R13B, LRRFIP1, PSMD1, PSMF1, CACNA2D1, GLS2, TXN2, SIK3, KCTD20, XRCC5, ATP11C, NFIB, INTS7, TMC5, RUFY1,
RASA2, PRRC2A, LARP1, KIF3B, PHYKPL, TP53, PBX3, NUDCD1, PAICS, GTF2IRD1, ALDH3A2, PPIP5K2, ST6GAL2, COX8A, MLLT3, PTGS2, PRKD2, CENPB, DNAAF9, KIF13B, HNRNPF, LARP4B, NUP62, CTNNB1, RALGAPA2,
PLD3, BRCA1, GAREM1, CDC42BPA, MAGI2, NSD2, COPS3, STXBP5, PRRC2B, MAP3K2, TTC28, RPL10A, MAVS, ARHGAP35, RTCB, PRPF6, FNDC3A, UBE2E3, ZC3H13, IBTK, XIAP, CEP112, LPIN2, LGALS12, ANKRD11,
ZFHX3, PHF21A, MROH1, PPP6R1, ZMYM2, PRDX3, NCOA2, FOXK2, WDR7, PPCDC, OTUD4, RBM33, HGSNAT, SMCHD1, RDH11, AGO2, FOXN3, RIOK3, FARP1, NAP1L1, GRAMD1B, MED29, KIF14, RBL2, NR2C2,
DHRS3, PRPF38B, DCAF10, SMC1A, GPS2, C11orf58, PRKD3, OTUD7B, SERGEF, ANXA2, CYP2S1, FDPS, LSM14A, ALDH2, NUMB, TMEM267, DDX6, WDR82, CMSS1, OSBPL3, COG5, CHD9, PPFIA1, CCDC138, CDC25C,
SNRNP200, ARIH1, PTP4A2, RPL13A, AAGAB, ENAH, PACS1, CBX5, MTHFD2, MORF4L1, ADGRA3, RFWD3, USP37, NUMA1, ZNF787, YWHAG, TPCN1, MLLT6, SLC22A23, G3BP1, PMEPA1, HM13, RAD51B, RBFOX2, PIK3CB,
APP, PDE4B, XPOT, BICDL1, FBXW7, FTH1, LDHA, POGK, RUFY2, ADCY9, ZNF280D, RNF115, GCNT3, XRN2, METTL2B, OSGIN2, KIF11, DHTKD1, NIPSNAP1, ZNF592, FAM13A, NEK7, MFF, ARID1B, KPNA4
